Gene set: GSE93918 1 V 3 CLOZAPINE MOUSE
Species: Mus musculus
Database: Enrichr library RummaGEO DrugPerturbations 2025
Study: GSE93918
Set type: genes differentially expressed after treatment with a drug or compound
Resource: https://rummageo.com/

Up-regulated or higher (115):
- Nek10 (NIMA (never in mitosis gene a)- related kinase 10)
- Tmc6 (transmembrane channel-like gene family 6)
- Sgsh (N-sulfoglucosamine sulfohydrolase (sulfamidase))
- Fam216b (family with sequence similarity 216, member B)
- Cdkn1c (cyclin dependent kinase inhibitor 1C)
- Ufsp2 (UFM1-specific peptidase 2)
- Ppm1j (protein phosphatase 1J)
- Tnnt2 (troponin T2, cardiac)
- Ern2 (endoplasmic reticulum to nucleus signalling 2)
- Arhgap42 (Rho GTPase activating protein 42)
- Mvd (mevalonate (diphospho) decarboxylase)
- Rab33a (RAB33A, member RAS oncogene family)
- Foxi1 (forkhead box I1)
- Mettl27 (methyltransferase like 27)
- Oprk1 (opioid receptor, kappa 1)
- Trdn (triadin)
- Rbm44 (RNA binding motif protein 44)
- Best3 (bestrophin 3)
- Tpd52l1 (tumor protein D52-like 1)
- Slc60a1 (solute carrier family 60 member 1)
- Slc39a6 (solute carrier family 39 (metal ion transporter), member 6)
- Ogfrl1 (opioid growth factor receptor-like 1)
- Ngb (neuroglobin)
- Pnck (pregnancy upregulated non-ubiquitously expressed CaM kinase)
- Ofd1 (OFD1, centriole and centriolar satellite protein)
- Ccer2 (coiled-coil glutamate-rich protein 2)
- Septin14 (septin 14)
- LOC728392
- Nectin2 (nectin cell adhesion molecule 2)
- Maoa (monoamine oxidase A)
- Lypd4 (Ly6/Plaur domain containing 4)
- Maged2 (MAGE family member D2)
- H3c13 (H3 clustered histone 13)
- Prkra (protein kinase, interferon inducible double stranded RNA dependent activator)
- Slc6a15 (solute carrier family 6 (neurotransmitter transporter), member 15)
- Cabp7 (calcium binding protein 7)
- Rae1 (ribonucleic acid export 1)
- Spag7 (sperm associated antigen 7)
- Cfap45 (cilia and flagella associated protein 45)
- Hap1 (huntingtin-associated protein 1)
- Rassf7 (Ras association (RalGDS/AF-6) domain family (N-terminal) member 7)
- Tmsb10 (thymosin beta 10)
- Amn (amnionless)
- Cenpp (centromere protein P)
- Cdhr1 (cadherin-related family member 1)
- Klk8 (kallikrein related-peptidase 8)
- Nccrp1 (non-specific cytotoxic cell receptor protein 1 homolog (zebrafish))
- Nipsnap1 (nipsnap homolog 1)
- Nbl1 (NBL1, DAN family BMP antagonist)
- Lacc1 (laccase domain containing 1)
- Angel1 (angel homolog 1)
- Nectin4 (nectin cell adhesion molecule 4)
- Atp11b (ATPase, class VI, type 11B)
- Nrsn2 (neurensin 2)
- Tk2 (thymidine kinase 2, mitochondrial)
- Afmid (arylformamidase)
- Insig1 (insulin induced gene 1)
- Ugt3a1 (UDP glycosyltransferases 3 family, polypeptide A1)
- Nudt18 (nudix hydrolase 18)
- Pstpip1 (proline-serine-threonine phosphatase-interacting protein 1)
- Echdc2 (enoyl Coenzyme A hydratase domain containing 2)
- Adamtsl5 (ADAMTS-like 5)
- Slc35f2 (solute carrier family 35, member F2)
- Lss (lanosterol synthase)
- Chst9 (carbohydrate sulfotransferase 9)
- Lefty2 (left-right determination factor 2)
- Mcat (malonyl CoA:ACP acyltransferase (mitochondrial))
- Pnma5 (paraneoplastic antigen family 5)
- St6gal2 (beta galactoside alpha 2,6 sialyltransferase 2)
- P2rx5 (purinergic receptor P2X, ligand-gated ion channel, 5)
- Ifit2 (interferon-induced protein with tetratricopeptide repeats 2)
- Mccc2 (methylcrotonoyl-Coenzyme A carboxylase 2 (beta))
- Tafa3 (TAFA chemokine like family member 3)
- Magee2 (MAGE family member E2)
- Bcam (basal cell adhesion molecule)
- Slc44a5 (solute carrier family 44, member 5)
- Rps6ka5 (ribosomal protein S6 kinase A5)
- Tcp11l2 (t-complex 11 (mouse) like 2)
- Sord (sorbitol dehydrogenase)
- Rab37 (RAB37, member RAS oncogene family)
- Slc37a1 (solute carrier family 37 (glycerol-3-phosphate transporter), member 1)
- Emilin2 (elastin microfibril interfacer 2)
- Pald1 (phosphatase domain containing, paladin 1)
- Zdhhc12 (zinc finger, DHHC domain containing 12)
- Cryl1 (crystallin, lambda 1)
- Cdk5rap3 (CDK5 regulatory subunit associated protein 3)
- Ace (angiotensin I converting enzyme)
- Cndp2 (CNDP dipeptidase 2)
- Mtfp1 (mitochondrial fission process 1)
- Amdhd2 (amidohydrolase domain containing 2)
- Pnma3 (paraneoplastic antigen MA3)
- Lbhd2 (LBH domain containing 2)
- Lactbl1 (lactamase, beta-like 1)
- Ccdc88b (coiled-coil domain containing 88B)
- Gpr137c (G protein-coupled receptor 137C)
- Klk13 (kallikrein related-peptidase 13)
- Gtf2h5 (general transcription factor IIH, polypeptide 5)
- Fkbp9 (FK506 binding protein 9)
- Rsph9 (radial spoke head 9 homolog (Chlamydomonas))
- Zfp467 (zinc finger protein 467)
- Gpx3 (glutathione peroxidase 3)
- Smoc2 (SPARC related modular calcium binding 2)
- Loricrin (loricrin cornified envelope precursor protein)
- Dhcr7 (7-dehydrocholesterol reductase)
- Rsph4a (radial spoke head 4 homolog A (Chlamydomonas))
- Egfl7 (EGF-like domain 7)
- Glrx2 (glutaredoxin 2)
- Mvk (mevalonate kinase)
- Bex4 (brain expressed X-linked 4)
- Slc41a3 (solute carrier family 41, member 3)
- Hecw2 (HECT, C2 and WW domain containing E3 ubiquitin protein ligase 2)
- Ccl28 (C-C motif chemokine ligand 28)
- Necab2 (N-terminal EF-hand calcium binding protein 2)
- Msrb2 (methionine sulfoxide reductase B2)
- Palm3 (paralemmin 3)

Down-regulated or lower (132):
- Ttll11 (tubulin tyrosine ligase-like family, member 11)
- Srxn1 (sulfiredoxin 1 homolog (S. cerevisiae))
- Clip2 (CAP-GLY domain containing linker protein 2)
- Mapkbp1 (mitogen-activated protein kinase binding protein 1)
- Mast3 (microtubule associated serine/threonine kinase 3)
- Arfgef2 (ARF guanine nucleotide exchange factor 2)
- Hsph1 (heat shock 105kDa/110kDa protein 1)
- Erln (endoregulin)
- Ipo9 (importin 9)
- Cacng2 (calcium channel, voltage-dependent, gamma subunit 2)
- Ier5 (immediate early response 5)
- Ptpn5 (protein tyrosine phosphatase, non-receptor type 5)
- Ergic1 (endoplasmic reticulum-golgi intermediate compartment 1)
- Ppp1r37 (protein phosphatase 1, regulatory subunit 37)
- Rab11fip3 (RAB11 family interacting protein 3 (class II))
- Fmnl1 (formin-like 1)
- Hdac6 (histone deacetylase 6)
- Cemip (cell migration inducing protein, hyaluronan binding)
- Mical2 (microtubule associated monooxygenase, calponin and LIM domain containing 2)
- Otud7b (OTU domain containing 7B)
- Hrh1 (histamine receptor H1)
- Rnf166 (ring finger protein 166)
- Hecw1 (HECT, C2 and WW domain containing E3 ubiquitin protein ligase 1)
- Klc2 (kinesin light chain 2)
- Trp53inp2 (transformation related protein 53 inducible nuclear protein 2)
- Asap2 (ArfGAP with SH3 domain, ankyrin repeat and PH domain 2)
- Lrrc59 (leucine rich repeat containing 59)
- Otub2 (OTU domain, ubiquitin aldehyde binding 2)
- Mpp3 (membrane protein, palmitoylated 3 (MAGUK p55 subfamily member 3))
- Desi1 (desumoylating isopeptidase 1)
- Bicral (BRD4 interacting chromatin remodeling complex associated protein like)
- Zbtb40 (zinc finger and BTB domain containing 40)
- Gfod1 (glucose-fructose oxidoreductase domain containing 1)
- Ccnd1 (cyclin D1)
- Syt14 (synaptotagmin XIV)
- Hipk4 (homeodomain interacting protein kinase 4)
- Ptk2 (PTK2 protein tyrosine kinase 2)
- Ablim1 (actin-binding LIM protein 1)
- Gmeb2 (glucocorticoid modulatory element binding protein 2)
- Mapk6 (mitogen-activated protein kinase 6)
- Rtn4rl1 (reticulon 4 receptor-like 1)
- Rab15 (RAB15, member RAS oncogene family)
- Ece1 (endothelin converting enzyme 1)
- Mmrn2 (multimerin 2)
- Nfe2l1 (nuclear factor, erythroid derived 2,-like 1)
- Bdp1 (B double prime 1, subunit of RNA polymerase III transcription initiation factor IIIB)
- Sema7a (sema domain, immunoglobulin domain (Ig), and GPI membrane anchor, (semaphorin) 7A)
- Ddhd1 (DDHD domain containing 1)
- Ncoa5 (nuclear receptor coactivator 5)
- Efr3a (EFR3 homolog A)
- Extl3 (exostosin-like glycosyltransferase 3)
- Btbd8 (BTB domain containing 8)
- Clock (clock circadian regulator)
- Wipf2 (WAS/WASL interacting protein family, member 2)
- Cnnm1 (cyclin M1)
- Nectin1 (nectin cell adhesion molecule 1)
- Lingo3 (leucine rich repeat and Ig domain containing 3)
- Synj2 (synaptojanin 2)
- Map3k19 (mitogen-activated protein kinase kinase kinase 19)
- Ptgfrn (prostaglandin F2 receptor negative regulator)
- Nopchap1 (NOP protein chaperone 1)
- Ttll4 (tubulin tyrosine ligase-like family, member 4)
- Manf (mesencephalic astrocyte-derived neurotrophic factor)
- Sfpq (splicing factor proline/glutamine rich (polypyrimidine tract binding protein associated))
- Grk2 (G protein-coupled receptor kinase 2)
- Homer1 (homer scaffolding protein 1)
- Smg7 (SMG7 nonsense mediated mRNA decay factor)
- Pknox1 (Pbx/knotted 1 homeobox)
- Arhgef19 (Rho guanine nucleotide exchange factor 19)
- Mfsd8 (major facilitator superfamily domain containing 8)
- Mapda (N6-Methyl-AMP deaminase)
- Pde10a (phosphodiesterase 10A)
- Ubash3b (ubiquitin associated and SH3 domain containing, B)
- Ankrd63 (ankyrin repeat domain 63)
- Sbno1 (strawberry notch 1)
- Egr3 (early growth response 3)
- Fbxl18 (F-box and leucine-rich repeat protein 18)
- Dmtn (dematin actin binding protein)
- Brsk2 (BR serine/threonine kinase 2)
- Fam81a (family with sequence similarity 81, member A)
- Ccar1 (cell division cycle and apoptosis regulator 1)
- Pdzd2 (PDZ domain containing 2)
- Mlec (malectin)
- ZNF646
- R3hdm1 (R3H domain containing 1)
- Gmppb (GDP-mannose pyrophosphorylase B)
- Gnb5 (guanine nucleotide binding protein (G protein), beta 5)
- Mical3 (microtubule associated monooxygenase, calponin and LIM domain containing 3)
- Sf1 (splicing factor 1)
- Katnal1 (katanin p60 subunit A-like 1)
- Galnt11 (polypeptide N-acetylgalactosaminyltransferase 11)
- Syt13 (synaptotagmin XIII)
- Pitpnm2 (phosphatidylinositol transfer protein, membrane-associated 2)
- Ppp1r16b (protein phosphatase 1, regulatory subunit 16B)
- Btbd9 (BTB domain containing 9)
- Calr (calreticulin)
- Mul1 (mitochondrial ubiquitin ligase activator of NFKB 1)
- Rims3 (regulating synaptic membrane exocytosis 3)
- Cep126 (centrosomal protein 126)
- Iqgap2 (IQ motif containing GTPase activating protein 2)
- Kcnq3 (potassium voltage-gated channel, subfamily Q, member 3)
- Snw1 (SNW domain containing 1)
- Pdia6 (protein disulfide isomerase associated 6)
- Fam237a (family with sequence similarity 237, member A)
- Rps6ka2 (ribosomal protein S6 kinase A2)
- Map3k5 (mitogen-activated protein kinase kinase kinase 5)
- Lonrf3 (LON peptidase N-terminal domain and ring finger 3)
- Tmem151b (transmembrane protein 151B)
- Maml3 (mastermind like transcriptional coactivator 3)
- Pdia3 (protein disulfide isomerase associated 3)
- Dagla (diacylglycerol lipase, alpha)
- Hspa5 (heat shock protein family A (Hsp70) member 5)
- Sh2d5 (SH2 domain containing 5)
- Serpinh1 (serine (or cysteine) peptidase inhibitor, clade H, member 1)
- Atg9a (autophagy related 9A)
- ZNF180
- Rims1 (regulating synaptic membrane exocytosis 1)
- Lman2 (lectin, mannose-binding 2)
- Dvl3 (dishevelled segment polarity protein 3)
- Adra1d (adrenergic receptor, alpha 1d)
- R3hdm2 (R3H domain containing 2)
- Nuggc (nuclear GTPase, germinal center associated)
- Cdh12 (cadherin 12)
- Rhag (Rh associated glycoprotein)
- Abhd6 (abhydrolase domain containing 6)
- Cacna1a (calcium channel, voltage-dependent, P/Q type, alpha 1A subunit)
- Hpca (hippocalcin)
- Lzts3 (leucine zipper, putative tumor suppressor family member 3)
- Nudt17 (nudix hydrolase 17)
- Arih1 (ariadne RBR E3 ubiquitin protein ligase 1)
- Peg10 (paternally expressed 10)
- Sdf2l1 (stromal cell-derived factor 2-like 1)
